# Down-regulated Genes In Blood From The 75 Wk Vs 40 Wk MJD84.2 Mice GSE108069

Organism: Mus musculus
Source: Enrichr library HDSigDB Mouse 2021
Set type: gene signatures collected for Huntington's disease research
Resource: https://www.hdinhd.org/

Genes (16):
Anxa11, Btbd2, Calcoco1, Cd4, Crb2, Hey1, Hspb6, Kcnh2, Klf13, Nucb1, Pacsin1, Pdlim4, Phf2, Pitpnm2, Pkd1l1, Ptpa

Study: GSE108069
